Organism: Homo sapiens
Source: CM4AI KOLF21J CRISPRi Gene Perturbation Atlas, Harmonizome

Up-regulated genes (247):
ABCA4, ABHD1, ACKR1, ADAD2, ADAT3, AFM, AKAP14, AKR1C2, AMIGO1, AMPD1, APAF1, APOB, APOC4, APOL1, ARR3, BCO1, BEST3, BNIP5, C1orf116, C22orf42, C4orf17, C4orf50, C7orf33, CCDC92, CCDC9B,
CCL27, CCN5, CCN6, CCNB3, CCNP, CD22, CDCA2, CDT1, CEACAM8, CES5A, CHFR, CHIT1, CIMAP1D, CIROZ, CLC, CLCN6, CNGB3, CNTN3, CNTN6, CNTNAP4, COBL, COPZ2, CPED1, CPHXL2, CRCP,
CTSF, CTXN2, CTXND1, CXCR2, DCAF4, DCUN1D2, DGCR8, DNAAF8, EBF2, EEIG1, ELOC, EMP1, EPHA10, ERP29, ERVW-1, ESPNL, ETF1, FABP9, FAM9B, FBH1, FGL1, FNDC9, FOXI2, FXYD6, GABRG1,
GALNT15, GALNTL5, GARIN6, GIPC1, GIPC3, GLRX2, GNL2, GOLGA8A, GPR132, GPR20, GPRC5D, GPRC6A, GPX6, GREP1, H1-6, HAO2, HBZ, HES1, HMX2, HPR, ICAM1, ISLR, KCNA2, KCNJ8, KCNK4,
KCNS1, KDM7A, KIAA1755, KISS1R, KLK15, KLK5, L3MBTL1, LCT, LHX2, LMX1A, LRRC3B, LRRC45, LRRC73, LST1, LTA, LY96, MAGEC3, MAGEE1, MAGI3, MAP4K3, MARCHF7, MBD5, MECOM, MED29, MINDY1,
MIS18BP1, MMEL1, MMP3, MROH2A, MROH5, MYBPC3, MYL5, NAA11, NGFR, NMUR1, NNMT, NPAS4, NRSN1, NUPR1, NXPE2, OLFML1, OLFML2A, OLIG3, OPRK1, OR1C1, OR2A1, OR2A25, OR3A1, OR51B5, OR56B4,
ORM2, OXER1, P2RX7, PANK4, PATE4, PCDHB11, PDCD1LG2, PDE6A, PDK4, PDXDC1, PDYN, PFN4, PGR, PLA2G2A, PLA2G5, PMP2, PNMA5, POTED, PRDX4, PRODH2, PRR22, PTPRA, PVR, PXT1, RAB19,
RAB8A, RAET1E, RAVER2, RBM24, RNASE6, RRH, RSPH1, RUFY4, S100A5, SAMD15, SAMD5, SAXO3, SDSL, SEMA3G, SFSWAP, SFXN3, SIM2, SLC22A13, SLC22A24, SLC25A41, SLC25A52, SLC2A2, SLC6A4, SLC6A6, SLC9A7,
SLFN11, SP8, SPAM1, SPATA3, SPATA4, SPCS1, SSX3, STAP1, SUV39H1, SV2C, SYTL4, TBX22, TEDC2, TEX101, THSD1, TLR8, TM4SF19, TMED6, TMEM132D, TMEM161A, TMEM184A, TMEM217, TMEM229A, TMEM236, TMPRSS13,
TOP2B, TRNP1, TRPM8, TSKS, TUBB1, TUBB8, UBE2L5, UBE2W, UCP1, UGT2B4, UNC93A, VANGL2, VASN, VWA7, WNT16, ZAN, ZBED8L, ZFP41, ZNF396, ZNRF3, ZSWIM9, ZXDC

Silenced gene: SLC45A3
